Organism: Homo sapiens
Source: Harmonizome dataset Tahoe Therapeutics Tahoe 100M Perturbation Atlas
Set type: drug perturbation
Association: gene-drug perturbation associations by differential expression of gene following drug perturbation
Measurement: gene expression by RNA-seq

Increased expression (100):
- AKAP12 (A-kinase anchoring protein 12)
- SERPINE1 (serpin family E member 1)
- TRIO (trio Rho guanine nucleotide exchange factor)
- LOX (lysyl oxidase)
- COL5A1 (collagen type V alpha 1 chain)
- ZMYND8 (zinc finger MYND-type containing 8)
- NAV1 (neuron navigator 1)
- PLAT (plasminogen activator, tissue type)
- PRELID2 (PRELI domain containing 2)
- NAV2 (neuron navigator 2)
- FN1 (fibronectin 1)
- PODXL (podocalyxin like)
- NCOR2 (nuclear receptor corepressor 2)
- FKBP5 (FKBP prolyl isomerase 5)
- AHNAK (AHNAK nucleoprotein)
- FTH1 (ferritin heavy chain 1)
- EGFR (epidermal growth factor receptor)
- FLNB (filamin B)
- TFPI (tissue factor pathway inhibitor)
- NEBL (nebulette)
- STXBP5 (syntaxin binding protein 5)
- HIPK2 (homeodomain interacting protein kinase 2)
- JCAD (junctional cadherin 5 associated)
- ERRFI1 (ERBB receptor feedback inhibitor 1)
- MT1X (metallothionein 1X)
- CDC42BPA (CDC42 binding protein kinase alpha)
- CDH13 (cadherin 13)
- FLNA (filamin A)
- LENG8 (leukocyte receptor cluster member 8)
- SORBS2 (sorbin and SH3 domain containing 2)
- ITGA5 (integrin subunit alpha 5)
- DCLK2 (doublecortin like kinase 2)
- ANTXR1 (ANTXR cell adhesion molecule 1)
- FAM13A (family with sequence similarity 13 member A)
- IMMP2L (inner mitochondrial membrane peptidase subunit 2)
- MYOF (myoferlin)
- SEPTIN9 (septin 9)
- NFE2L1 (NFE2 like bZIP transcription factor 1)
- TRAM2 (translocation associated membrane protein 2)
- GLIS3 (GLIS family zinc finger 3)
- DNER (delta/notch like EGF repeat containing)
- LPP (LIM domain containing preferred translocation partner in lipoma)
- ABLIM3 (actin binding LIM protein family member 3)
- SH3RF3 (SH3 domain containing ring finger 3)
- EFNA5 (ephrin A5)
- TANC2 (tetratricopeptide repeat, ankyrin repeat and coiled-coil containing 2)
- TNS3 (tensin 3)
- SRRM2 (serine/arginine repetitive matrix 2)
- L1CAM (L1 cell adhesion molecule)
- DST (dystonin)
- CACNA2D3 (calcium voltage-gated channel auxiliary subunit alpha2delta 3)
- RBMS3 (RNA binding motif single stranded interacting protein 3)
- RUNX1 (RUNX family transcription factor 1)
- YEATS2 (YEATS domain containing 2)
- ANGPTL4 (angiopoietin like 4)
- SEMA3C (semaphorin 3C)
- SLC39A11 (solute carrier family 39 member 11)
- BCL2L1 (BCL2 like 1)
- UAP1 (UDP-N-acetylglucosamine pyrophosphorylase 1)
- SMYD3 (SET and MYND domain containing 3)
- CUX1 (cut like homeobox 1)
- RNF213 (ring finger protein 213)
- FNDC3B (fibronectin type III domain containing 3B)
- RNF144A (ring finger protein 144A)
- RPS6KA2 (ribosomal protein S6 kinase A2)
- RAD51B (RAD51 paralog B)
- SAA2 (serum amyloid A2)
- TBC1D9B (TBC1 domain family member 9B)
- DHRSX (dehydrogenase/reductase X-linked)
- FRMD4A (FERM domain containing 4A)
- MMP12 (matrix metallopeptidase 12)
- DEPP1 (DEPP autophagy regulator 1)
- PTX3 (pentraxin 3)
- PDE4D (phosphodiesterase 4D)
- C1D (C1D nuclear receptor corepressor)
- PER1 (period circadian regulator 1)
- ABTB2 (ankyrin repeat and BTB domain containing 2)
- DDR2 (discoidin domain receptor tyrosine kinase 2)
- PCDH7 (protocadherin 7)
- MBD5 (methyl-CpG binding domain protein 5)
- ERGIC1 (endoplasmic reticulum-golgi intermediate compartment 1)
- PRICKLE2 (prickle planar cell polarity protein 2)
- GREB1L (GREB1 like retinoic acid receptor coactivator)
- GSE1 (Gse1 coiled-coil protein)
- ZNF292 (zinc finger protein 292)
- PRKN (parkin RBR E3 ubiquitin protein ligase)
- MEIS2 (Meis homeobox 2)
- PTPN14 (protein tyrosine phosphatase non-receptor type 14)
- PLEC (plectin)
- PTPRN2 (protein tyrosine phosphatase receptor type N2)
- RERE (arginine-glutamic acid dipeptide repeats)
- BRD4 (bromodomain containing 4)
- SVIL (supervillin)
- ANKRD36 (ankyrin repeat domain 36)
- UTY (ubiquitously transcribed tetratricopeptide repeat containing, Y-linked)
- TMTC1 (transmembrane O-mannosyltransferase targeting cadherins 1)
- PALM2AKAP2 (PALM2 and AKAP2 fusion)
- ZBTB20 (zinc finger and BTB domain containing 20)
- GBE1 (1,4-alpha-glucan branching enzyme 1)
- SYTL3 (synaptotagmin like 3)

Decreased expression (100):
VIM HSPA5 GAPDH PTMA SQSTM1 TMSB10 S100A6 DCBLD2 CSTB DLG1 B2M UBC SCD LMNA COL3A1 MARCKS NDRG1 KCNMA1 SPARC CALM2 HLA-B TPT1 NAP1L1 CCND1 EIF1
CALM1 HSP90AB1 ARL6IP1 FTL SERPINE2 ITGB1 TAGLN2 HLA-E TM4SF1 NUCKS1 ZEB1 IGFBP3 THBS2 INSIG1 VDAC1 MT2A ELL2 TMSB4X RND3 SLC5A3 HNRNPH1 IRF2BP2 ADM COL1A2 CAVIN1
PRRC2C S100A4 NT5C2 WDFY1 YWHAZ CD44 GNAS RHOBTB3 PKM STC1 SLC25A37 OGA TAOK1 S100A10 ABCA1 RPS6 RPS3 HSP90B1 GARS1 CYLD TAX1BP1 HSP90AA1 SH3BP5 PLAUR RPL34
RAB1A CD99 TNFRSF10B KDM3A RPL23 RPL35A SOX9 ARPC2 FAM107B GOLGA4 P4HA2 HLA-C FRMD5 HMGB2 ACTG1 ERO1A SLC38A1 ANKRD10 SPAG9 CTSB HSPD1 EIF4A1 ARL5B PABPC1 ANXA2

Gene list: Budesonide_A-172
Budesonide perturbation in A-172 cell line (Tahoe Therapeutics)
